Organism: Homo sapiens
Source: Enrichr library LINCS L1000 Chem Pert
Set type: genes differentially expressed after treatment with a drug or compound
Resource: https://clue.io/

Up-regulated or higher (70):
- AASS (aminoadipate-semialdehyde synthase)
- ABCA1 (ATP binding cassette subfamily A member 1)
- ACSF2 (acyl-CoA synthetase family member 2)
- ADH5 (alcohol dehydrogenase 5 (class III), chi polypeptide)
- AKR1B1 (aldo-keto reductase family 1 member B)
- ANKRA2 (ankyrin repeat family A member 2)
- AP1M2 (adaptor related protein complex 1 subunit mu 2)
- APC2 (APC regulator of Wnt signaling pathway 2)
- APOE (apolipoprotein E)
- ARHGAP22 (Rho GTPase activating protein 22)
- ARHGAP28 (Rho GTPase activating protein 28)
- ASB4 (ankyrin repeat and SOCS box containing 4)
- ATG9A (autophagy related 9A)
- BGN (biglycan)
- BNC2 (basonuclin zinc finger protein 2)
- BNIP3 (BCL2 interacting protein 3)
- C1QB (complement C1q B chain)
- C5 (complement C5)
- CAPZA2 (capping actin protein of muscle Z-line subunit alpha 2)
- CCDC144A (coiled-coil domain containing 144A)
- CCR2 (C-C motif chemokine receptor 2)
- CCR9 (C-C motif chemokine receptor 9)
- CD81 (CD81 molecule)
- CD84 (CD84 molecule)
- CDC40 (cell division cycle 40)
- CDHR1 (cadherin related family member 1)
- CGGBP1 (CGG triplet repeat binding protein 1)
- CLN3 (CLN3 lysosomal/endosomal transmembrane protein, battenin)
- CMKLR1 (chemerin chemokine-like receptor 1)
- DCAF11 (DDB1 and CUL4 associated factor 11)
- DDIT4 (DNA damage inducible transcript 4)
- DICER1 (dicer 1, ribonuclease III)
- DNAI2 (dynein axonemal intermediate chain 2)
- ELAVL1 (ELAV like RNA binding protein 1)
- ERLIN1 (ER lipid raft associated 1)
- ESR1 (estrogen receptor 1)
- FOXC2 (forkhead box C2)
- GPR22 (G protein-coupled receptor 22)
- HEBP1 (heme binding protein 1)
- HEMK1 (HemK methyltransferase 1, mitochondrial release factors N(5)-glutamine)
- HLTF (helicase like transcription factor)
- HNRNPAB (heterogeneous nuclear ribonucleoprotein A/B)
- HSP90B1 (heat shock protein 90 beta family member 1)
- HSPH1 (heat shock protein family H (Hsp110) member 1)
- HTR5A (5-hydroxytryptamine receptor 5A)
- INO80B (INO80 complex subunit B)
- INTS3 (integrator complex subunit 3)
- ITGB3BP (integrin subunit beta 3 binding protein)
- KIF5C (kinesin family member 5C)
- LLPH (LLP homolog, long-term synaptic facilitation factor)
- MELK (maternal embryonic leucine zipper kinase)
- MYO1F (myosin IF)
- NFATC3 (nuclear factor of activated T cells 3)
- OSBPL7 (oxysterol binding protein like 7)
- PAX4 (paired box 4)
- PHGDH (phosphoglycerate dehydrogenase)
- PLCE1 (phospholipase C epsilon 1)
- PTK2B (protein tyrosine kinase 2 beta)
- PTMA (prothymosin alpha)
- RBMX (RNA binding motif protein X-linked)
- REEP5 (receptor accessory protein 5)
- SH3BP5 (SH3 domain binding protein 5)
- SHTN1 (shootin 1)
- SMC1A (structural maintenance of chromosomes 1A)
- SYNGR3 (synaptogyrin 3)
- TCERG1 (transcription elongation regulator 1)
- TCP11L1 (t-complex 11 like 1)
- TLCD3A (TLC domain containing 3A)
- TPI1 (triosephosphate isomerase 1)
- TSPAN3 (tetraspanin 3)

Down-regulated or lower (23):
- APOBEC3B (apolipoprotein B mRNA editing enzyme catalytic subunit 3B)
- NPRL2 (NPR2 like, GATOR1 complex subunit)
- ZNF83 (zinc finger protein 83)
- LPGAT1 (lysophosphatidylglycerol acyltransferase 1)
- EFCAB14 (EF-hand calcium binding domain 14)
- DRD2 (dopamine receptor D2)
- ZNHIT3 (zinc finger HIT-type containing 3)
- C1orf54 (chromosome 1 open reading frame 54)
- AK2 (adenylate kinase 2)
- ZNF787 (zinc finger protein 787)
- ZNF79 (zinc finger protein 79)
- NOS3 (nitric oxide synthase 3)
- LINC00588 (long independently transcribed non-coding RNA 588)
- ZNF783 (zinc finger protein 783)
- ZNHIT6 (zinc finger HIT-type containing 6)
- MAPKAPK2 (MAPK activated protein kinase 2)
- MTCL1 (microtubule crosslinking factor 1)
- ALDH4A1 (aldehyde dehydrogenase 4 family member A1)
- APOBEC3A (apolipoprotein B mRNA editing enzyme catalytic subunit 3A)
- DAXX (death domain associated protein)
- COPB2 (coat protein complex I subunit beta 2)
- IGSF3 (immunoglobulin superfamily member 3)
- ZNHIT2 (zinc finger HIT-type containing 2)

Gene list: CPC012 HT29 6H-spb02303-10.0
